Organism: Homo sapiens
Source: Enrichr library RummaGEO DrugPerturbations 2025
Set type: genes differentially expressed after treatment with a drug or compound
Resource: https://rummageo.com/

Up-regulated or higher (678):
AARS1, ABCB4, ABTB1, ACER3, ACSL6, ACY3, ADA2, ADAM9, ADAMTS17, ADCY6, ADD2, ADGRG3, ADGRL3, AGA, AHCYL1, AK5, AKNA, ALKBH5, ALPK3, ALS2CL, AMBP, AMMECR1, ANK2, ANKRD11, ANKRD63,
ANO6, ANPEP, ANTXR1, AP1AR, AP4S1, APLP2, APMAP, APOL6, APP, ARAP2, ARFGAP3, ARHGAP23, ARHGAP32, ARHGAP35, ARHGEF10, ARID1B, ARL10, ARL2BP, ARMC9, ARMCX2, ARSG, ASB1, ASNS, ASS1, ATF3,
ATF4, ATF5, ATF6B, ATN1, ATP1A3, B3GALNT1, BACE1, BAIAP2L1, BAMBI, BATF3, BBC3, BCAT1, BCL11A, BCL2, BEND4, BIN2, BLTP3A, BMF, BMP2K, BMPR2, BSCL2, C16orf54, C1orf115, C2CD2, C2orf42,
C2orf80, C5, C6orf89, CABLES1, CACNA1E, CACNA2D4, CACNB1, CALCOCO2, CAPN12, CARD8, CARD9, CARMIL2, CARS1, CASKIN2, CBX4, CCDC154, CCDC174, CCDC188, CCDC197, CCDC71L, CCPG1, CD109, CD37, CD72, CD96,
CD99, CDC42EP3, CDH24, CDK17, CDS2, CEBPB, CEBPG, CECR2, CEP120, CFAP44, CFAP70, CFH, CGAS, CHAC1, CHD6, CHPF, CIITA, CLCC1, CLCN4, CLEC9A, CLIP1, CMTM3, CNOT12, CNTN4, COL27A1,
COL4A5, COMMD3-BMI1, CORIN, CORO1A, COXFA4L2, CPEB2, CPNE2, CREB3L2, CREBRF, CRTAP, CSGALNACT2, CSNK1A1, CST7, CTAGE8, CUL7, CXCR3, CYP1A1, CYP2R1, CYP4V2, CYSTM1, DAB2IP, DALRD3, DAND5, DBN1, DDIT3,
DDIT4, DENND2D, DGKE, DLL1, DLX1, DLX2, DMWD, DMXL1, DMXL2, DNAH6, DNASE2, DOCK2, DSCAM, DUSP6, EDA, EDEM1, EEF2, EIF4EBP1, ENDOD1, EPRS1, ERAP1, ERLN, ERN1, ESRP1, ESYT1,
ETV5, ETV6, EXTL3, FAM107B, FAM120C, FAM167A, FAM219B, FAM241A, FAM76B, FAN1, FBXL14, FBXL17, FBXL4, FBXL5, FBXO39, FCRLA, FERMT3, FGFR1, FGFR2, FLT3LG, FMNL3, FMOD, FNBP1, FNDC3A, FNDC3B,
FOXP4, FOXRED2, FRA10AC1, FRG2C, FYN, FZD5, GAB2, GABPB2, GABRG1, GALNT1, GARS1, GATA6, GDAP1L1, GFPT1, GKN1, GLG1, GNAT1, GNB5, GOLT1A, GPAT3, GPC6, GPHRB, GPR139, GPR35, GPRIN1,
GPT2, GSDME, GTF2IRD1, GYPC, H6PD, HAPSTR1, HASPIN, HDAC4, HDAC6, HEBP2, HEG1, HEMGN, HERPUD1, HHIP, HIPK1, HIVEP3, HLA-DOA, HLA-DRB3, HOPX, HTR1F, HYCC2, IARS1, IBTK, IDUA, IFRD1,
IGFBP2, IGFL3, IKZF2, IL17RA, IL1R1, IL27RA, INHBC, INHBE, INPP4A, INTS2, INTS6L, IPMK, IRF2BPL, IRS1, IRX3, ISG20, ITGA2, ITGA6, ITGB1, ITGB2, JDP2, JMJD1C, JMY, KANSL1, KAT2B,
KAT6B, KBTBD11, KCNG1, KCNK12, KCNK3, KCNMA1, KCNQ5, KCTD15, KDM4A, KDM6B, KDM7A, KIAA0232, KIAA0753, KIAA1614, KIF1B, KIF21A, KIF21B, KIF27, KIFC3, KLF13, KLF3, KLF9, KLHDC7B, KLHL14, KLHL5,
KSR1, LAMP5, LARS1, LGALS3BP, LGI2, LLGL1, LMBRD2, LOC102724560, LONP1, LPGAT1, LPIN2, LRATD2, LRP10, LRP11, LRP2, LRP6, LRRC8D, LY75-CD302, MAFG, MALT1, MAMDC4, MAN1A2, MAN1C1, MAN2A2, MAN2B1,
MANBA, MAP4K2, MAP9, MARF1, MARS1, MBD6, MCEMP1, MEF2B, MELTF, MESP1, METAP1, MFSD6, MIA3, MICAL2, MKX, MLLT6, MMP1, MNMIP1, MOB3B, MORN1, MOSMO, MTHFD1L, MTHFD2, MXD4, MYADML2,
N4BP2, NAB1, NANOS1, NARS1, NBEA, NBPF12, NCAM1, NCOA7, NCSTN, NDST2, NECTIN3, NEDD4, NEK8, NEO1, NFATC2, NFE2L1, NFXL1, NHLRC2, NHS, NHSL1, NIBAN1, NIPA1, NIPAL3, NIT1, NKX3-1,
NLGN4X, NLRP12, NMT2, NOL4L, NPHP4, NQO1, NR2C2, NRIP1, NUP210, ODAPH, OGT, OR2L5, ORM2, OSBPL6, P2RX7, P4HTM, PAG1, PAQR4, PARP10, PARP3, PARP6, PATE2, PAX5, PCBP4, PCDH12,
PCDHB15, PCED1A, PCK2, PCNX1, PCNX2, PDZD7, PELI3, PER2, PER3, PFN2, PHACTR4, PHF2, PHGDH, PHYHD1, PIGU, PITPNC1, PKLR, PLCH2, PLEKHA5, PLEKHH3, PLN, PLP2, PLXNA1, PMAIP1, PNKD,
POGLUT1, POGZ, POLI, POMT2, PPFIBP1, PPM1E, PPM1L, PPM1M, PPP1R15A, PPT1, PRAF2, PRDM11, PREPL, PRKCSH, PRNP, PROM1, PROSER3, PRPH2, PSAT1, PSPH, PTK7, PTPN13, PTPN4, PTPRJ, PXDN,
PXK, PYCR1, R3HDM2, RAB3D, RAB3GAP1, RAD17, RAD50, RAD51D, RALGAPA1, RASA2, RBM5, RCAN1, RCN1, RELCH, REV3L, RFX3, RGS16, RGS6, RIMS3, RNF187, RNF217, RNF41, RNF44, RTN3, RUNX1,
RUNX2, S100A11, SAMD4B, SARS1, SCNN1D, SDE2, SEC24D, SEL1L, SEL1L3, SEMA3A, SEMA4A, SENP6, SEPSECS, SERPIND1, SERPINE2, SESN2, SESN3, SFXN3, SGIP1, SGSM1, SH2B3, SH3RF3, SHMT2, SIK2, SIK3,
SIKE1, SIPA1L3, SIRPA, SKI, SKIL, SLAMF1, SLC12A2, SLC12A8, SLC16A7, SLC16A9, SLC1A4, SLC1A5, SLC22A5, SLC23A1, SLC25A12, SLC27A2, SLC35A3, SLC35E2B, SLC38A1, SLC38A2, SLC39A14, SLC39A9, SLC3A2, SLC41A3, SLC43A1,
SLC51B, SLC6A9, SLC7A1, SLC7A11, SLC7A3, SLC7A5, SLC8B1, SMAD7, SMIM29, SMOX, SNTB1, SOCS4, SORL1, SPECC1L, SPINK9, SPINT1, SPNS3, SPPL2A, SPRED1, SPRED2, SPRY4, SRPK3, SRSF8, ST6GALNAC3, STC2,
STIM1, STK10, STK24, STXBP5, SUSD6, SVIL, SYNJ2, SYS1, SYT1, SYTL1, TADA2B, TAF1, TAOK3, TAPBPL, TARS1, TBC1D16, TBC1D8, TBC1D9, TBL1X, TCEA1, TEKT1, TENM4, TES, TFEB, TGFB1I1,
TGFBR1, TGOLN2, THBS3, THG1L, TK2, TLR10, TM6SF1, TMEM121, TMEM140, TMEM154, TMEM170A, TMEM181, TMEM267, TMEM268, TMEM39A, TMEM43, TMEM44, TMTC1, TMX4, TNFRSF13C, TNR, TOGARAM1, TOR4A, TOX2, TP53INP1,
TPBG, TREML2, TRIB2, TRIB3, TRIM25, TRIO, TRIQK, TSC22D3, TSEN15, TUBE1, TXLNA, TXNIP, UGCG, UGT3A2, ULBP1, UNC5B, USP12, USP22, VANGL1, VAT1, VEGFA, VEGFC, VLDLR, VPS37A, VSIG2,
WARS1, WASF2, WASF3, WWC3, XAF1, XIAP, XPOT, XRCC1, XRN1, YARS1, ZBED3, ZBTB12, ZBTB20, ZCCHC2, ZCCHC8, ZCWPW1, ZDHHC2, ZEB1, ZFAND1, ZFAND3, ZFHX3, ZFP36L1, ZFYVE16, ZHX2, ZIC3,
ZIM3, ZMYM4, ZMYND11, ZNF181, ZNF275, ZNF277, ZNF318, ZNF333, ZNF34, ZNF496, ZNF516, ZNF558, ZNF561, ZNF594, ZNF687, ZNF7, ZNF703, ZNF721, ZNF740, ZNF75A, ZNF770, ZNF772, ZNF783, ZNF799, ZNF865,
ZNRF1, ZSWIM4, ZXDB

Down-regulated or lower (966):
AAMP ABCB10 ABCF1 ABCF3 ABRACL ABRAXAS2 ACAD11 ACKR4 ACLY ACO2 ACOT7 ACSL3 ACSS2 ACTL6A ACTR1A ACTR3 ADA ADGRA3 ADIPOR1 ADRM1 AHSA1 AIFM1 AK2 AKR1B1 AKR1C3
AKR7A2 AKT1S1 ALDH7A1 ALDOC ALG14 ALYREF ANAPC15 ANAPC5 ANAPC7 ANKRD37 ANKRD49 ANXA2 AP1B1 AP2M1 APBB1IP APEH APOBEC3B ARF1 ARF5 ARF6 ARHGAP17 ARHGDIA ARHGDIB ARL6IP1 ARPC2
ASMTL ATAD3A ATG3 ATP13A2 ATP1A4 ATP5F1A ATP5F1B ATP5F1C ATP5MF ATP6V0D1 ATP6V1C1 ATP6V1F AUH AURKA AURKB BAG1 BBLN BCAP31 BCCIP BCKDK BCL2L12 BCL6 BDH2 BID BIRC5
BLMH BRD8 BRIX1 BRMS1L BSG BTK BUB1 BUB1B BUB3 BYSL BZW1 C11orf98 C19orf53 C1QBP C3AR1 CACYBP CALM2 CALM3 CALR CAP1 CAPN1 CAPZA1 CASTOR2 CBR1 CCAR2
CCDC124 CCDC167 CCDC86 CCNA1 CCNA2 CCNB1 CCNB2 CCNC CCND3 CCNF CCT2 CCT3 CCT4 CCT5 CCT6A CCT7 CCT8 CD79B CD81 CD9 CDC20 CDC25A CDC25B CDC34 CDC37
CDC45 CDC6 CDCA2 CDCA5 CDK16 CDK2AP2 CDK5RAP1 CDKN2C CDKN3 CDPF1 CENPQ CENPU CENPX CEP55 CEP70 CETN3 CFP CHAC2 CHCHD4 CHCHD7 CHID1 CHMP1A CHMP4B CHORDC1 CHRM3
CIAO2A CIAPIN1 CIP2A CISD2 CKAP2 CKS1B CLPP CLSTN1 CLTA CLUH CNN2 CNOT11 COLGALT1 COMMD10 COMMD9 COPB2 COPS5 COPS6 COPS7B COQ2 COQ8A CORO1C CORO2B COTL1 COX4I1
COX6A1 COX6C COX7B COXFA4 CPSF3 CRIPT CRLS1 CSE1L CSF1R CSRP1 CSRP2 CTNNB1 CTNNBL1 CTSA CTSB CUL2 CUTC CYB5B CYB5R3 CYCS CYP4A11 CYP51A1 DAGLB DARS2 DAZAP1
DBI DCPH1 DCUN1D5 DDB1 DDX1 DDX19A DDX23 DDX24 DDX39A DDX47 DDX52 DDX55 DEPDC1 DEPDC1B DEPP1 DERA DHCR24 DHCR7 DHFR DHX9 DIAPH3 DIS3 DLAT DLGAP5 DLST
DMKN DNAAF2 DNAJA1 DNAJB1 DNAJB6 DNAJC11 DNAJC2 DNAJC5 DNAJC8 DNMT3B DOLK DPEP2 DPY30 DRAP1 DSCC1 DTD1 DYNLRB1 E2F1 E2F2 EARS2 EBNA1BP2 ECI2 ECT2 EEIG2 EFHD2
EFTUD2 EI24 EID1 EIF2AK1 EIF2B2 EIF3J EIF4A1 EIF4A2 EIF4E EIF4E2 EIF5AL1 ELAC2 ELAVL1 ELL3 ELOVL5 ELP2 ELP4 ENO1 ENTPD3 ENTREP3 ENY2 EPAS1 EPHB3 EPN1 ERG28
ETFA ETS2 ETV4 EXO1 EXOSC3 EYA4 F2RL3 FABP5 FADS2 FAIM FAM117B FAM133B FAM174C FAM240C FAM32A FAM81A FAR2 FARSA FASTKD5 FBXO33 FCER1G FDFT1 FDPS FEN1 FKBP1A
FKBP3 FOCAD FOXO4 FRAT2 FSCN1 FTSJ3 FUT7 GATB GATD3 GCSH GDI2 GET3 GFM2 GGA2 GINS2 GLIPR1 GLO1 GLRX3 GLRX5 GLUL GMFG GNA15 GNAI1 GNAI2 GNL2
GNL3 GNPDA1 GOT2 GPATCH3 GPATCH4 GPN2 GPNMB GPR176 GPS1 GPX1 GRB2 GRID1 GSN GSPT1 GSTP1 GTF2A2 GTSE1 GUCD1 H2AX H3C7 HDGF HENMT1 HJURP HMCES HMGB1
HMGCR HMGCS1 HMGN1 HMGN2 HMGN3 HMMR HNRNPA2B1 HNRNPAB HNRNPC HNRNPD HNRNPDL HNRNPH2 HNRNPK HNRNPM HNRNPR HNRNPUL2 HOXA7 HPRT1 HSD17B4 HSD17B7 HSP90AA1 HSP90B1 HSPA14 HSPA1B HSPA4
HSPA4L HSPA5 HSPA8 HSPB1 HSPB7 HSPD1 HSPH1 HTR7 IARS2 ID2 IDH1 IDH2 IDH3B IDI1 IGFBP7 IGLL1 IL6R ILF2 ILK ILKAP ILRUN IMMT IMP4 IMPDH1 INSIG1
INTS10 INTS13 INTS8 IP6K1 IPO5 ISCA1 ISOC1 ISOC2 IST1 ITSN1 JPT1 JPT2 KARS1 KCNN4 KCTD12 KCTD3 KCTD9 KDM1A KHSRP KIAA0930 KIF20A KIF22 KIFC1 KLHDC3 KLHL25
KNSTRN KPNA2 LAMP1 LARP7 LDHA LDHD LDLR LEF1 LGALS1 LGMN LGR5 LIMA1 LIMS2 LLPH LMBR1 LMO2 LMO4 LOC112694756 LPCAT1 LPCAT3 LRRC1 LRRC40 LRRC59 LSM10 LSM3
LSP1 LUC7L LYZ MACROH2A1 MAD2L1 MAP1S MAPRE1 MARCKSL1 MBOAT7 MCM10 MCM4 MCM5 MCM7 MCMBP MCRS1 MDH2 MED11 MED30 MED31 MEGF10 MEMO1 METTL9 MFN2 MICU2 MLC1
MLKL MND1 MORF4L1 MPC1 MPV17L2 MRM1 MRPL11 MRPL12 MRPL14 MRPL16 MRPL17 MRPL18 MRPL23 MRPL30 MRPL37 MRPL39 MRPL4 MRPL41 MRPL44 MRPL48 MRPL49 MRPS11 MRPS14 MRPS2 MRPS22
MRPS26 MRPS34 MRPS35 MRPS5 MRTFA MRTO4 MSMO1 MTA2 MTCH2 MTERF3 MUSK MVD MYADM MYBL2 MYL12B MYL6 MYL6B MYO1E NAA15 NAPRT NASP NAT8 NCAPG NDC80 NDE1
NDRG1 NDRG3 NDUFA13 NDUFA9 NDUFB3 NDUFB7 NDUFB8 NDUFS7 NDUFS8 NDUFV1 NDUFV2 NEDD8 NEK2 NELFCD NEURL1B NFE2 NFIL3 NFKBIE NHP2 NIBAN2 NIBAN3 NIFK NIPSNAP3A NME1 NME4
NNT NOC4L NOL11 NOP16 NPR2 NPW NRBP1 NREP NSDHL NSUN2 NUDC NUDCD1 NUDT5 NUF2 NUP107 NUP62 NUP88 NUP93 NUS1 NUSAP1 OGFR OIP5 OR52A1 OR52N5 OR7D4
OTUB1 OXCT1 PA2G4 PAF1 PAICS PAIP2 PALLD PARP1 PARP2 PARPBP PBK PCCB PCDHGC3 PCYT2 PDCD2 PDCD5 PDCD6 PDE7A PDHA1 PDHB PDHX PDIA3 PDXP PEBP1 PES1
PEX2 PFDN4 PFKM PFKP PFN1 PGAM4 PGAM5 PGK1 PGRMC1 PHB1 PHF5A PI16 PIF1 PIK3R3 PIMREG PINK1 PKM PLA2G4A PLCG1 PLD4 PLIN3 PLK1 PLK4 PLXND1 PMPCA
POLE3 POLR1A POLR1B POLR1E POLR2B POLR2D POLR2E POLR2F POLR2K POMP POP7 POTEF PPA1 PPHLN1 PPIA PPIB PPID PPIH PPM1F PPM1G PPP2R1A PPP2R1B PPP2R3C PPP5C PPWD1
PRADC1 PRC1 PRDX1 PRDX2 PRDX3 PRDX4 PRIM2 PRKCD PRMT1 PRMT5 PRPF31 PRPF4 PRPS1L1 PRPS2 PRR11 PRSS57 PSG3 PSMA6 PSMB1 PSMB2 PSMB3 PSMB5 PSMC1 PSMC6 PSMD1
PSMD11 PSMD13 PSMD14 PSMD2 PSMD3 PSMD6 PSMD8 PSMD9 PSME2 PSMG1 PSMG4 PSPC1 PSRC1 PTBP1 PTBP2 PTMA PTRHD1 PTTG1 PUDP PUF60 PWP1 PYDC1 PYGL RAB15 RAB1A
RAB1B RAB29 RAB34 RAB43 RAB7A RAC2 RACGAP1 RAD21 RAD23B RAG2 RAN RANBP1 RANGAP1 RARS1 RASA3 RASD2 RBBP7 RBM10 RBM12 RBM14-RBM4 RBM19 RBM3 RBM34 RBM42 RCC1
RCC2 RCL1 RFC2 RFLNB RFTN1 RIDA RIPOR2 RNASE7 RNF10 RNF138 RNF34 RNF8 RNPEP RPF1 RPL9 RPS6KA1 RPS6KA4 RRM1 RRP7A RRP9 RSBN1L RSRC1 RTF1 RUNX1T1 RWDD1
S100A9 SAE1 SAFB SAMD11 SAP18 SAP30 SAPCD2 SAR1A SARNP SASH3 SC5D SCARB1 SCD SCO1 SDC2 SDCBP SDHB SERF2 SESN1 SFPQ SFXN1 SGO2 SGTA SH2D3C SH2D4B
SH3BGRL3 SHCBP1 SHKBP1 SHMT1 SIPA1 SIRAL1 SLC16A3 SLC25A1 SLC25A13 SLC25A19 SLC25A23 SLC25A5 SLC35A4 SLC38A5 SLC39A1 SLC44A2 SLC6A14 SLF1 SLIRP SMARCB1 SMARCD1 SMPD4 SMTN SNAP23 SNRNP25
SNRNP35 SNRNP40 SNRPA SNRPB SNRPD2 SNRPG SNX22 SOAT1 SOAT2 SORD SOWAHD SOX4 SP2 SPAG5 SPART SPC24 SPC25 SPI1 SPIB SQLE SREBF1 SRGN SRMS SRP14 SRP9
SRSF2 SRSF3 SRSF9 SSB SSRP1 STING1 STIP1 STMN1 STOML2 STRIP2 STX3 SUB1 SUCLG1 SUMO2 SURF6 SYNJ2BP-COX16 TACC3 TAGLN2 TALDO1 TARDBP TASL TBC1D3G TBCCD1 TBL3 TCL1A
TCP1 TFDP1 TFRC THAP11 THAP4 TIMM21 TIMM23 TIMM8B TK1 TKT TLE1 TMA16 TMED3 TMEM109 TMEM126B TMEM135 TMEM183A TMEM237 TMSB10 TMT1A TNFSF10 TOMM40 TOMM6 TOP2A TOX4
TPD52L2 TPI1 TPM3 TPM4 TPX2 TRA2B TRAP1 TRIM27 TRIM28 TRIP13 TRPV5 TSFM TSLIG3B TSPAN14 TTC4 TTC7A TTF1 TTK TTLL12 TUBA1A TUBA1B TUBB4B TUBG1 TUFM TWF1
TXNDC9 U2AF2 UBAP1 UBB UBC UBE2C UBE2F UBE2G2 UBE2J2 UBE2L3 UBE2S UFD1 UHRF1 UNC93B1 UNG UPK3A UQCR10 UQCR11 UQCRB UQCRC1 UQCRFS1 UROD USP39 USP48 USP5
UTP14A UXT VAV1 VCP VDAC1 VDAC3 VPREB1 VPS36 VPS72 VTA1 WDR1 WDR46 WDR77 WLS WT1 XRCC4 XRCC5 XRCC6 XRN2 YAE1 YBX1 YWHAB YWHAE YWHAQ ZC3HC1
ZC4H2 ZCCHC17 ZIC2 ZMAT5 ZMYND19 ZNF207 ZNF296 ZNF404 ZNF480 ZNF74 ZNF761 ZNF80 ZNG1B ZNHIT1 ZNHIT3 ZWINT

Set: GSE169152 3 V 6 IBRUTINIB HUMAN
Study: GSE169152
